BRD-K92803674
Homo sapiens, Harmonizome dataset LINCS L1000 CMAP Chemical Perturbation Consensus Signatures

Set type: small molecule perturbation
Association: gene-small molecule associations by differential expression of gene following small molecule perturbation
Measurement: gene expression by L1000 assay

Increased expression (235):
SGPL1, RPS27L, KCNK1, CHD9, UNC45A, GJA4, SEC24C, BEX1, RNF39, AKAP8, MAGI1, MOCS1, APOLD1, LSM5, KIF5A, COX7C, MSANTD2, LAMA2, PEX12, SLC19A3, ADGRL3, KBTBD2, GAS7, SIAH1, PTPN2,
PCBD1, ARFGEF2, RPL15, FZD1, TCN1, ARHGAP15, BIN3, CRYBG3, DCP1A, ITIH5, ENTPD4, LSM6, CCKAR, FTO, PHLPP1, NUP93, VPS13C, RPS27A, ZNF14, PIK3C2B, SLC35D2, DNAJC24, RPL35A, HOXB7, SALL2,
CNNM2, GAREM1, SUPT7L, SERPINA1, SETD6, COX7A2, MINDY1, DPY19L1, RPLP1, JMJD1C, GSTCD, MTUS1, RPL6, RPS25, GSTK1, RPL26, ETV1, TMEM243, RXYLT1, PSME3IP1, RGL1, CH25H, ARID5B, PON2, PMCH,
RNF122, EDEM2, DMAC2L, TSC22D2, QKI, DSC2, UGP2, SLC38A7, GABPB1, SOX4, TGIF1, SLC12A7, PIEZO2, DCTN6, TPK1, MPDZ, ZNF770, PCDHA9, SPINK5, DEFB4A, INTS9, RHEBP1, FMO4, CTSE, NOL8,
EXOG, DCLRE1C, CCL13, PDE1A, IL22, STAT5A, MCUB, SLC38A6, ADCY1, NRIP1, ASXL2, KLHL28, TINF2, TP53TG1, CLEC2B, TAF1D, CX3CL1, FZD5, TMEM260, COX6C, SPRY2, TLR2, FKTN, PGRMC1, TBC1D19,
AMPH, IL21R, HFE, DELE1, ARHGEF40, WDFY3, LEPROTL1, ZBTB44, ATP9B, RPS15, IER3IP1, LIG3, CXCL14, CDKN1B, PURA, SUCLG2, ARAP2, RPL37, GREB1L, PLGRKT, ZNF423, TSEN2, CNOT7, EBLN2, CDS2,
NOP53, BRAF, PTCH1, ADAMTSL4, MAU2, ATXN2, AGA, POU2F1, PPP2R2B, TRIM66, POLA1, TIAM2, MATN2, YWHAB, FOLR2, PLA2G4A, COX5B, BATF, EPB41L3, ZHX2, MAP2K5, NFKB1, FBLN2, C1S, BICD1,
BAZ2B, MRPS30, BCL6, RIN2, PER2, SEC31B, SIK2, TTC33, ACKR3, EGFR, AKTIP, OCA2, NCALD, CARHSP1, CSPG5, PSMD7, DPH5, ZFP30, TTC31, HTR3A, ASCL1, SMPDL3A, LIMS3, TLCD3A, ZNF551,
CTSC, COQ9, FLVCR2, TRAF1, DNPEP, ZNF212, SLC24A1, HPSE2, ADCK2, PCDHGB5, JADE1, TMT1A, SLAMF8, SULT1C2, PELI2, FAM174B, GATAD1, ARL5A, GTPBP8, RABEP2, GCNT3, THSD7A, SPINK1, FBXO21, TSHZ2,
NFIB, RBM19, PFDN4, TNIK, SNCAIP, INHBC, TMEM135, WNT2, SLC26A2, LRCH1

Decreased expression (285):
PROP1, PPP1R2C, NIPAL3, GFI1B, UCP1, SLC14A1, KDM5B, LLGL1, PKD1, SAC3D1, GHRH, TRIM46, HDAC2, SMG7-AS1, FOXE3, EHBP1L1, HTR6, GTF2A1, ADISSP, LIMS2, PACC1, TMEM158, P3H2, ASIC3, GYPA,
WNT5B, TARDBP, OTUD7B, EXTL1, IL23A, AMBN, CTAGE11P, ANKRD27, DGKZ, DESI1, RAB30, CAPN1, PADI4, POLE, KCNMA1, APBB1IP, CACNA1C, LRIT1, RRAGA, SOCS2, YKT6, CD300C, HIRA, AP2S1, GLRA3,
MIR600HG, AKT2, OSM, GYS1, PRAMEF11, RUNX2, MYH15, TPTE, B4GALT1, ISG20L2, ACTN1, CTNNBIP1, KCNH2, RNF114, RAC2, SLC1A5, SRF, ERN1, TKTL1, PLA2G5, TUBGCP2, TSSK1B, SSBP3, TCP10L3, SNRPD3,
FTCD, DNM2, KCNH1, H1-2, CD7, TAB1, RECQL4, DRAP1, GALNT3, MAGEB2, AVPR2, PDLIM7, SLC7A5, SLC25A22, PPAT, SYN3, NDST4, SEC14L4, CNNM1, CADM4, GNRH2, RGSL1, PORCN, ACTN3, TECTA,
TOP3B, NAXD, TRIM3, POLR2L, KDELR2, MAGEC3, VCX2, ARHGEF28, CD5L, HS3ST3B1, POLB, CNKSR1, HK1, GALNT14, ITGB6, SLC4A3, PLPPR2, ONECUT2, EHF, CCR3, MAP2K3, TGFB2, NFIX, CCDC85B, CPNE7,
ZHX3, ANGPT1, TP53AIP1, ANKRD36, KCNV2, NTN3, EPB42, WNT3, TLN1, MTSS2, CDADC1, NBPF10, HBS1L, ZER1, CA5BP1, CCNE1, BTF3P11, TBX5, AHSP, ENTPD5, SLC9A1, CYB5R3, CLTCL1, EHD1, LNPEP,
CLUH, ST3GAL5, C1QTNF1, ST8SIA3, APOBEC2, NAA50, KCNQ4, ARHGAP22, S100A5, CNGB3, TOMM40, FOCAD, DLK2, RGS14, ACTL7B, ATP2C1, NTN1, RPUSD2, TCF21, CTNND1, PRCC, GAS6, PRUNE1, RSPH6A, COTL1,
SLC20A2, MTA2, UTF1, UBE2S, LINC00939, HSPB3, FGFR3, EPB41, PKMYT1, CDON, HIF3A, P2RX2, RS1, JMJD4, ARIH2, NOC2L, FOXK2, SERTAD2, MARS1, PTK7, CLSTN1, AZGP1P1, EMC1, LTBP1, VASP,
AMELY, TFAP2B, PSG3, KLF1, SERPINE2, SIM2, FAM117A, SPTA1, ILK, YWHAH-AS1, ARR3, IL17A, PAQR5, SAE1, FAM120C, TP73, KRI1, PIEZO1, FGFR4, RBM38, TPM2, XRCC6, RRP1B, KCNJ1, RNF41,
PRSS50, EMILIN1, GUCY2D, CXCR5, PLOD1, WDR74, DRD5, MTAP, MBD3, BTC, TUBG1, RHD, LDLRAP1, GSK3A, CAPZB, FST, OR7C1, CSN1S1, LPAL2, RXRA, DLX4, TRPM1, VEGFC, CDC25A, ALPG,
BARX1, TATDN2, SRM, HRH4, TOPORS, PTPA, TESPA1, DDI2, GCM2, FLNA, ITGB1BP2, XAF1, POMT1, PAPOLB, TEF, GIP, PRKCI, GAPDHS, POU2F3, ADRA1B, OGFOD2, EFCAB6, SLC4A1, MLLT3, SLC8A1,
DPM3, SRRM1, AP1M2, FRS3, ADIPOR1, TMCC2, MCHR1, GUK1, MC3R, MALT1
